Organism: Homo sapiens
Source: Harmonizome dataset LINCS L1000 CMAP Signatures of Differentially Expressed Genes for Small Molecules
Set type: small molecule perturbation
Association: gene-small molecule associations by differential expression of gene following small molecule perturbation
Measurement: gene expression by L1000 assay

Increased expression (55):
1060P11.3, ABCA1, ABLIM1, AEBP1, ALDOC, AQP1, ATP10D, BBOX1, C1orf54, CD24, CD93, CFB, CHRDL1, CLDN10, CLIC5, CNPY3, COXFA4L2, CP, CYP2J2, DDX3Y, DEPP1, DST, EIF1AY, FGFR3, FXYD5,
GATM, GSDMB, GSTA4, H1-2, HLA-DQA1, IDH2, IGFBP2, ITM2C, KDM5D, MECOM, MLLT11, MUC16, MYOF, NT5E, OGA, PCK1, PPP1R3C, PSENEN, RAPGEF5, RBP1, SERPINA3, SORBS1, SOX11, SPON1, STAB1,
TKTL1, TMEM176B, TSPAN12, TSPAN7, VAMP8

Decreased expression (75):
- ADO (2-aminoethanethiol dioxygenase)
- AMD1 (adenosylmethionine decarboxylase 1)
- ARID4B (AT-rich interaction domain 4B)
- ARL4A (ARF like GTPase 4A)
- AURKA (aurora kinase A)
- BCL2A1 (BCL2 related protein A1)
- CCNA2 (cyclin A2)
- CCNF (cyclin F)
- CDC20 (cell division cycle 20)
- CDC25A (cell division cycle 25A)
- CDCA4 (cell division cycle associated 4)
- CDKN1B (cyclin dependent kinase inhibitor 1B)
- CEBPB (CCAAT enhancer binding protein beta)
- CKS2 (CDC28 protein kinase regulatory subunit 2)
- CXCL8 (C-X-C motif chemokine ligand 8)
- DDX21 (DExD-box helicase 21)
- DNAJA1 (DnaJ heat shock protein family (Hsp40) member A1)
- DNAJB1 (DnaJ heat shock protein family (Hsp40) member B1)
- DUSP6 (dual specificity phosphatase 6)
- EXOSC4 (exosome component 4)
- GATA2 (GATA binding protein 2)
- GNL3 (G protein nucleolar 3)
- GRWD1 (glutamate rich WD repeat containing 1)
- H2AX (H2A.X variant histone)
- HES1 (hes family bHLH transcription factor 1)
- HSPA8 (heat shock protein family A (Hsp70) member 8)
- ID1 (inhibitor of DNA binding 1)
- IGF1R (insulin like growth factor 1 receptor)
- IGFBP3 (insulin like growth factor binding protein 3)
- IRF4 (interferon regulatory factor 4)
- IRS1 (insulin receptor substrate 1)
- JMJD6 (jumonji domain containing 6, arginine demethylase and lysine hydroxylase)
- KLF2 (KLF transcription factor 2)
- LDLR (low density lipoprotein receptor)
- MAF (MAF bZIP transcription factor)
- MAFB (MAF bZIP transcription factor B)
- MAFF (MAF bZIP transcription factor F)
- MARCKSL1 (MARCKS like 1)
- MMP9 (matrix metallopeptidase 9)
- MSL2 (MSL complex subunit 2)
- MYC (MYC proto-oncogene, bHLH transcription factor)
- NAMPT (nicotinamide phosphoribosyltransferase)
- NET1 (neuroepithelial cell transforming 1)
- NFKBIA (NFKB inhibitor alpha)
- NOP56 (NOP56 ribonucleoprotein)
- NRIP1 (nuclear receptor interacting protein 1)
- NRN1 (neuritin 1)
- NUP50 (nucleoporin 50)
- NUP62 (nucleoporin 62)
- POLR1D (RNA polymerase I and III subunit D)
- RAP2B (RAP2B, member of RAS oncogene family)
- RRS1 (regulator of ribosome synthesis 1)
- SESN1 (sestrin 1)
- SGK1 (serum/glucocorticoid regulated kinase 1)
- SIK1 (salt inducible kinase 1)
- SLC25A37 (solute carrier family 25 member 37)
- SLC7A1 (solute carrier family 7 member 1)
- SOX4 (SRY-box transcription factor 4)
- TBC1D4 (TBC1 domain family member 4)
- TBX3 (T-box transcription factor 3)
- TENT5C (terminal nucleotidyltransferase 5C)
- TGFBR3 (transforming growth factor beta receptor 3)
- TNFAIP3 (TNF alpha induced protein 3)
- TNFRSF11B (TNF receptor superfamily member 11b)
- TRAF4 (TNF receptor associated factor 4)
- TRIB1 (tribbles pseudokinase 1)
- TSC22D2 (TSC22 domain family member 2)
- UBE2C (ubiquitin conjugating enzyme E2 C)
- UBE2S (ubiquitin conjugating enzyme E2 S)
- UGCG (UDP-glucose ceramide glucosyltransferase)
- VLDLR (very low density lipoprotein receptor)
- WEE1 (WEE1 G2 checkpoint kinase)
- XBP1 (X-box binding protein 1)
- ZBTB1 (zinc finger and BTB domain containing 1)
- ZBTB10 (zinc finger and BTB domain containing 10)

Set: BRD-A13122391_16-HYDROXYTRIPTOLIDE_VCAP_6.0_h_0.08_um
